Organism: Homo sapiens
Source: Enrichr library LINCS L1000 Chem Pert
Set type: genes differentially expressed after treatment with a drug or compound
Resource: https://clue.io/

Up-regulated or higher (57):
ABCA6, ABHD2, ACTL7A, ADA, AKIRIN2-AS1, AP1G2, ARHGEF10, ART3, ASAP2, ATRAID, ATXN2L, BBS4, CACNG4, CLN8, CPD, CRHR2, DKFZP434C153, DNAI2, EIF4E, EPB41L1, GAS2, GNL3L, GSTK1, H3C11, HSP90B1,
IDUA, IL16, ITGB5, KNL1, LIG3, LILRB3, MAP1LC3C, MTERF4, MVB12B, NCK2, NR0B2, NR3C1, NR4A1, PLCE1, PLEKHH3, PLSCR2, PLXDC1, PLXNB1, PPP2R5B, PRX, PSORS1C2, PYGO1, SHTN1, SLC22A1, SLC29A1,
SLC30A10, SLC38A7, SNAPC3, SOD2, SRC, TAF7L, ULK2

Down-regulated or lower (116):
- NFE2L2 (NFE2 like bZIP transcription factor 2)
- H2BC8 (H2B clustered histone 8)
- DBP (D-box binding PAR bZIP transcription factor)
- FUBP1 (far upstream element binding protein 1)
- CXCR3 (C-X-C motif chemokine receptor 3)
- CROCC (ciliary rootlet coiled-coil, rootletin)
- LSR (lipolysis stimulated lipoprotein receptor)
- WASHC4 (WASH complex subunit 4)
- HGFAC (HGF activator)
- CDC27 (cell division cycle 27)
- CASKIN2 (CASK interacting protein 2)
- PROM1 (prominin 1)
- GNAS (GNAS complex locus)
- DOCK6 (dedicator of cytokinesis 6)
- DLEC1 (DLEC1 cilia and flagella associated protein)
- ARHGEF17 (Rho guanine nucleotide exchange factor 17)
- CRCT1 (cysteine rich C-terminal 1)
- CHD3 (chromodomain helicase DNA binding protein 3)
- PIN1 (peptidylprolyl cis/trans isomerase, NIMA-interacting 1)
- AHCYL2 (adenosylhomocysteinase like 2)
- PGRMC1 (progesterone receptor membrane component 1)
- AP1S2 (adaptor related protein complex 1 subunit sigma 2)
- DTX3 (deltex E3 ubiquitin ligase 3)
- HADHB (hydroxyacyl-CoA dehydrogenase trifunctional multienzyme complex subunit beta)
- CAMK2A (calcium/calmodulin dependent protein kinase II alpha)
- BLVRA (biliverdin reductase A)
- ATP9A (ATPase phospholipid transporting 9A)
- ATF7IP (activating transcription factor 7 interacting protein)
- DDX19A (DEAD-box helicase 19A)
- IL1R1 (interleukin 1 receptor type 1)
- FRZB (frizzled related protein)
- ADM (adrenomedullin)
- DGCR6L (DiGeorge syndrome critical region gene 6 like)
- HBS1L (HBS1 like translational GTPase)
- CCDC25 (coiled-coil domain containing 25)
- ELK1 (ETS transcription factor ELK1)
- EN1 (engrailed homeobox 1)
- KRT31 (keratin 31)
- ALOXE3 (arachidonate epidermal lipoxygenase 3)
- CUL1 (cullin 1)
- HIVEP2 (HIVEP zinc finger 2)
- COPS8 (COP9 signalosome subunit 8)
- CDK2 (cyclin dependent kinase 2)
- GTF3C2 (general transcription factor IIIC subunit 2)
- GP2 (glycoprotein 2)
- ETS2 (ETS proto-oncogene 2, transcription factor)
- PSME2 (proteasome activator subunit 2)
- ZNF586 (zinc finger protein 586)
- ADSS2 (adenylosuccinate synthase 2)
- GYG2 (glycogenin 2)
- METRN (meteorin, glial cell differentiation regulator)
- ELK4 (ETS transcription factor ELK4)
- DDX27 (DEAD-box helicase 27)
- EBP (EBP cholestenol delta-isomerase)
- ATF5 (activating transcription factor 5)
- DSP (desmoplakin)
- PTGER4 (prostaglandin E receptor 4)
- FBXL15 (F-box and leucine rich repeat protein 15)
- AKT2 (AKT serine/threonine kinase 2)
- EMC9 (ER membrane protein complex subunit 9)
- PRB1 (proline rich protein BstNI subfamily 1)
- CLUL1 (clusterin like 1)
- ATP2A3 (ATPase sarcoplasmic/endoplasmic reticulum Ca2+ transporting 3)
- CYP1A1 (cytochrome P450 family 1 subfamily A member 1)
- CHRNG (cholinergic receptor nicotinic gamma subunit)
- FFAR2 (free fatty acid receptor 2)
- ADGRB1 (adhesion G protein-coupled receptor B1)
- EHMT1 (euchromatic histone lysine methyltransferase 1)
- ARHGAP35 (Rho GTPase activating protein 35)
- CREBBP (CREB binding lysine acetyltransferase)
- ARHGAP33 (Rho GTPase activating protein 33)
- LHFPL6 (LHFPL tetraspan subfamily member 6)
- STX4 (syntaxin 4)
- SUGCT (succinyl-CoA:glutarate-CoA transferase)
- KHDC4 (KH domain containing 4, pre-mRNA splicing factor)
- DRD1 (dopamine receptor D1)
- CAPN10 (calpain 10)
- ADAM5 (ADAM metallopeptidase domain 5 (pseudogene))
- NALF2 (NALCN channel auxiliary factor 2)
- CYB561 (cytochrome b561)
- NUP93 (nucleoporin 93)
- GABBR2 (gamma-aminobutyric acid type B receptor subunit 2)
- WIPF2 (WAS/WASL interacting protein family member 2)
- SIRAL2 (SIR2 antiphage like 2)
- RXYLT1 (ribitol xylosyltransferase 1)
- NT5DC2 (5'-nucleotidase domain containing 2)
- ERAP1 (endoplasmic reticulum aminopeptidase 1)
- ARAP2 (ArfGAP with RhoGAP domain, ankyrin repeat and PH domain 2)
- CCL5 (C-C motif chemokine ligand 5)
- PGAP4 (post-GPI attachment to proteins GalNAc transferase 4)
- AKAP7 (A-kinase anchoring protein 7)
- GAPDH (glyceraldehyde-3-phosphate dehydrogenase)
- CUL4B (cullin 4B)
- CDK19 (cyclin dependent kinase 19)
- CALCRL (calcitonin receptor like receptor)
- DMP1 (dentin matrix acidic phosphoprotein 1)
- CACNB1 (calcium voltage-gated channel auxiliary subunit beta 1)
- LYN (LYN proto-oncogene, Src family tyrosine kinase)
- DHRS2 (dehydrogenase/reductase 2)
- CTNNA1 (catenin alpha 1)
- CAMK2B (calcium/calmodulin dependent protein kinase II beta)
- GH1 (growth hormone 1)
- CXCR1 (C-X-C motif chemokine receptor 1)
- INPP1 (inositol polyphosphate-1-phosphatase)
- RETREG2 (reticulophagy regulator family member 2)
- AFF1 (ALF transcription elongation factor 1)
- CAV1 (caveolin 1)
- PRKACA (protein kinase cAMP-activated catalytic subunit alpha)
- FAM163A (family with sequence similarity 163 member A)
- FBRS (fibrosin)
- FLT1 (fms related receptor tyrosine kinase 1)
- DSCR4 (Down syndrome critical region 4)
- TEAD3 (TEA domain transcription factor 3)
- FLNA (filamin A)
- BTK (Bruton tyrosine kinase)
- GATA3 (GATA binding protein 3)

Set: CPD001 MCF7 24H-nicardipine hydrochloride-10.0
